HD Markers In iPSCs GSE74201
Homo sapiens, Enrichr library HDSigDB Human 2021

Study: GSE74201
Set type: gene signatures collected for Huntington's disease research
Resource: https://www.hdinhd.org/

Genes (137):
ACSM4, AGER, ALPK2, ANGPT2, APLNR, APOA1, AQP1, ARHGAP24, ARID5B, AZIN2, B3GALT2, BAHCC1, BMP2, BTNL9, C5, CASP8, CCDC125, CCDC158, CCDC81, CCN4, CCR1, CD93, CDH5, CDKN2A, CDKN2B,
CEBPD, CHSY3, COL15A1, COMMD7, COMT, CPED1, CRHBP, CYP1A1, CYP4B1, DACH1, DDR2, DIO3, DKK1, DPY19L2, DPY19L2P1, DPY19L2P2, DRC11, ECM1, EGFLAM, ERBB4, ESAM, FAM187B, FAM89A, FGFBP3, FKBP11,
FLI1, FMO5, FMOD, FN1, FOXC1, FOXR1, FSHR, GASK1B, GBX2, GGTA1, GMPR, GREM1, GRHL3, GYPA, GYPB, GYPE, H2AC4, H2AC8, HAPLN1, HORMAD1, HOXB2, HPX, IGF1, IGF2, INSIG1,
ITGA11, ITGA8, KCNIP3, KCNJ5, KEL, LEF1, LGR5, LHX2, LIX1, LOX, LRP2, LRRN3, LYPD6B, MAB21L2, MNDA, MYH1, MYH13, NIPAL2, OTOS, PAQR6, PAX8, PCDH15, PCDHA3, PCDHB3, PCDHGA3,
PCDHGB5, PDE4D, PDX1, PROS1, PRSS21, PRTG, PTH2R, PYHIN1, RESP18, SCEL, SCG2, SH3RF2, SLC25A45, SLCO2A1, SLITRK1, SPEF2, SPIDR, STING1, SYT3, SYTL5, TBX15, TBX18, TBX4, TCIM, TECRL,
TEX101, TFAP2A, TUBB1, TWIST1, VTN, ZAP70, ZBTB16, ZFHX4, ZMAT1, ZNF471, ZNF503, ZNF597
